Organism: Homo sapiens
Source: Enrichr library LINCS L1000 Chem Pert
Set type: genes differentially expressed after treatment with a drug or compound
Resource: https://clue.io/

Up-regulated or higher (43):
ADH5 AMZ2 ASPH ASRGL1 ATF7IP2 B3GALT4 BHMT2 C5 CEP135 CRY2 DHRS2 DIAPH2-AS1 DICER1 DKFZP434A062 DYNC2H1 EPOR ERLIN1 ETNK1 FAM53B GPR22 GRID2 HERC6 HHEX HSPH1 IFT81
IGHM INVS KLHL21 LRFN4 MELK NR3C2 PTK2B RNF34 RPAP3 SH3BP5 SLC27A3 TRIM13 UBE2C UBQLN2 UTP25 VWA7 WASHC4 ZNF586

Down-regulated or lower (37):
- DCP1A (decapping mRNA 1A)
- CYFIP2 (cytoplasmic FMR1 interacting protein 2)
- DNAH6 (dynein axonemal heavy chain 6)
- TRAPPC6A (trafficking protein particle complex subunit 6A)
- ATP2A3 (ATPase sarcoplasmic/endoplasmic reticulum Ca2+ transporting 3)
- CCDC33 (coiled-coil domain containing 33)
- ATP6V0C (ATPase H+ transporting V0 subunit c)
- LDHC (lactate dehydrogenase C)
- CCDC40 (coiled-coil domain 40 molecular ruler complex subunit)
- RAC2 (Rac family small GTPase 2)
- KAT2B (lysine acetyltransferase 2B)
- KLK13 (kallikrein related peptidase 13)
- TMEM97 (transmembrane protein 97)
- MTMR7 (myotubularin related protein 7)
- ASMT (acetylserotonin O-methyltransferase)
- ATP2C1 (ATPase secretory pathway Ca2+ transporting 1)
- ITGA2B (integrin subunit alpha 2b)
- BABAM2 (BRISC and BRCA1 A complex member 2)
- ACSF2 (acyl-CoA synthetase family member 2)
- CD3G (CD3 gamma subunit of T-cell receptor complex)
- AGK (acylglycerol kinase)
- GNPAT (glyceronephosphate O-acyltransferase)
- GPR161 (G protein-coupled receptor 161)
- ALPK1 (alpha kinase 1)
- DUSP3 (dual specificity phosphatase 3)
- ALDOC (aldolase, fructose-bisphosphate C)
- DYRK1B (dual specificity tyrosine phosphorylation regulated kinase 1B)
- BAD (BCL2 associated agonist of cell death)
- CALU (calumenin)
- ARID4B (AT-rich interaction domain 4B)
- SPAG7 (sperm associated antigen 7)
- ADAMTS7 (ADAM metallopeptidase with thrombospondin type 1 motif 7)
- CALM1 (calmodulin 1)
- DNAJB4 (DnaJ heat shock protein family (Hsp40) member B4)
- PLA2G15 (phospholipase A2 group XV)
- DSP (desmoplakin)
- CD4 (CD4 molecule)

Gene list: CPC012 MCF7 6H-BRD-K03736784-10.0
